Gene set: BAD
Species: Homo sapiens
Database: Harmonizome dataset LINCS L1000 CMAP CRISPR Knockout Consensus Signatures
Description: BCL2-associated agonist of cell death. The protein encoded by this gene is a member of the BCL-2 family. BCL-2 family members are known to be regulators of programmed cell death. This protein positively regulates cell apoptosis by forming heterodimers with BCL-xL and BCL-2, and reversing their death repressor activity. Proapoptotic activity of this protein is regulated through its phosphorylation. Protein kinases AKT and MAP kinase, as well as protein phosphatase calcineurin were found to be involved in the regulation of this protein. Alternative splicing of this gene results in two transcript variants which encode the same isoform. [provided by RefSeq, Jul 2008] (NCBI Entrez Gene Database, 572)
Link: https://ncbi.nlm.nih.gov/gene/572
Set type: gene perturbation
Association: gene-gene associations by differential expression of gene A following perturbation of gene B
Measurement: gene expression by L1000 assay

Increased expression (249):
CHAC1, LCN2, S100A9, LTF, FIS1, CFB, CXCL8, ATF3, CCL20, S100A8, HSPA1A, HSPB1, S100A12, EIF1AY, H2AC6, IL1RN, S100P, RPS4Y1, PDZK1IP1, RASGRP1, S100A7, NIBAN1, LY96, MICAL2, DNAJB9,
JUNB, CXCL13, HSPH1, SAT1, C1orf54, IFITM1, CHI3L1, GPRC5A, CEMIP, IFRD1, BCL2A1, CXCL1, PPP1R3C, LPAR6, PI3, HSPA2, ASNS, PLBD1, PADI2, CRYAB, PPP1R15A, DDIT3, RNF167, MBOAT7, CHI3L2,
KLK10, JCHAIN, ANXA1, IFI27, RHOB, LXN, CEACAM6, TSC22D1, KDM5D, H2BC5, CDKN1A, MMP7, MXI1, MYO1C, ALOX5, GYPC, BEX4, FABP7, PYCARD, DDIT4, GRB7, PON2, ITGAM, MAP1LC3B, KLK6,
GIMAP4, H2BC12, CHIC2, LGALS3BP, CSRP2, ALOX5AP, DEFB1, ECM1, CD48, SELL, IL1B, IFITM3, TNFSF10, ETHE1, EVI2A, SOD2, CXCL2, CSGALNACT1, FAIM, IER5, C1S, SARS1, CD69, MXRA7, ORC5,
MALL, AQP1, GMPR, HACD1, JMJD6, IL1R2, FOSL2, DNAJB1, CD59, TPM4, KLF2, STK38L, HERPUD1, CEBPB, CEACAM7, AQP9, ATP6V1E1, CST7, SCEL, GLRX, GPR65, ELL2, RSL1D1, HK2, G6PD,
LCK, RELB, TUBA4A, YPEL5, MBNL2, STEAP1, DEFB4A, ZNF430, CCNB1IP1, TRIP6, KLRB1, BET1, GABARAPL1, SLPI, DNAJA3, ZNHIT1, GOLT1B, FAM8A1, EGR3, RNASE6, NT5C2, LST1, EGR1, CAMK2N1, DEPP1,
BIRC3, TGM2, MOSPD1, GZMA, KRT15, H2AC8, PTGS2, BTG2, MRPL40, EHF, TGIF1, FCN1, RNASE1, RIOK3, ATP6V1F, MET, HSPA6, PACSIN2, PRELP, RRAS, CRISP3, TGFB1, NDUFB5, ASS1, CRCT1,
MSRB1, ZKSCAN1, HERC6, ORC4, FKBP11, ACP5, PHF11, PSMF1, FOXO1, TCEAL9, C3, LMOD1, GREM1, IFITM2, GALNT1, TNFAIP3, DDX3Y, NCF4, BUD31, NAB1, BTN3A1, GYG1, GATAD1, MAFF, CLEC4A,
AP1S2, HPGDS, NPY, TSPAN31, CAPG, ATP6V1D, TRIM22, SPOCK1, SLC6A14, NEU1, CAPN3, CD177, CD300A, AVPI1, SUPT4H1, TP53TG1, S100A14, IL32, GPNMB, SGK1, BBLN, CLCA4, EAPP, KDELR3, STXBP2,
LCMT1, TMBIM1, IKBKE, TMEM59, PFDN5, TEX10, ZBED2, FXYD5, OPTN, PITPNC1, ISG15, GABARAPL2, CD3D, SIK1, HBP1, QPCT, XCL1, COX7A1, SLAMF7, FPR1, KLK11, SP110, P4HA2, MAL

Decreased expression (249):
SPRED2, HOXC6, MATN2, MAP7, HS2ST1, TXLNA, PLAAT3, PBX3, CDH11, DDAH1, AHNAK, ANXA6, FASN, LGR4, ANO1, SLC39A6, CPT1A, SLIT2, RET, FBP1, IRX5, SELENOP, SLC20A1, LAMP5, ADCY1,
EGFR, EIF4G1, COLEC12, ENPEP, PLCB3, NTS, SMC1A, GUCY2C, SDC2, BAD, ZW10, TUBB6, KIF20A, FEN1, PCDH9, CCND1, COL10A1, GSTA1, TNS3, HNRNPA2B1, HNRNPR, MAGEA3, RTN2, VPS28, THBS4,
STT3A, SCGB2A2, NBPF10, CXCL14, CGA, CSK, GAL, NETO2, DKFZP586I1420, NID1, DHFR, SPRY4, KIF1A, LMNB2, BEX1, NELL2, HS3ST1, TRIP13, PTPRN2, PAPSS2, BCAT2, FKBP5, SLC27A2, ADAM28, NCAPD3,
CDC20, THAP12, THY1, RAB25, E2F2, IRAK1, HNRNPD, MACROD1, HIP1, CHD4, PPP2R1B, SYBU, KBTBD11, ARHGEF40, TMSB15A, HOXC10, NSD2, NID2, COL9A3, CES1, DEGS1, ARHGAP32, SWAP70, RBBP4, MAPT,
FUBP1, HMGB3, TCF4, NR2F1, MAGEA12, XIC, DDHD2, PNN, FADS1, CELSR1, HTATSF1, PLLP, MAP3K1, CBX1, PSMD11, MRPL19, DNMT1, TIMP3, ALCAM, CPSF6, SYT17, TBC1D9B, HYOU1, SYNE2, TDO2,
DACH1, CFD, DCPS, PDGFRA, AKR1C1, RALGDS, GATA2, DLAT, VASH1, TGFB3, PFKFB3, LIG1, CALCA, SFTPC, PPP1R26, OLFM1, CASP2, RAP1GAP, PRRX1, INSR, TCAF1, PRC1, APLP2, EXOSC10, PPP3CA,
HNRNPM, CCDC88A, TFF3, TMBIM6, LAMB1, NTM, RBM25, MAP3K5, ENPP2, IGFBP2, PLXNA1, WNT4, STS, CA2, SCGB2A1, SPRY2, SNX1, TUBGCP3, TIMELESS, FAM168A, ESR1, PDGFC, OBSL1, AMDHD2, ACAD8,
MECOM, LRP4, GRAMD1B, HACD3, PSD3, SFPQ, PFKL, ANPEP, SLC29A1, KANK2, RBBP8, ICMT, GSTM3, TIMM17B, ADGRF5, GPHN, TFF1, JAG2, NAA40, SPAG5, VPS13C, GLO1, PPP1R14B, PLXDC1, PAXIP1,
TBL1X, CDC7, REEP1, SRGAP3, NOTCH2, CCNA2, LY6E, CD320, GPC3, ANGPT2, GRK2, KCNQ2, NUP85, CIT, C7, DMBT1, SLC37A4, DDX46, SLC47A1, SIX1, CENPE, P4HB, RGS13, MEIS1, MELK,
FBN2, KIF18B, EIF4G2, PDZD2, DDX3X, DOCK10, MSX1, LMNB1, HEATR1, SHMT1, UCP2, MTARC1, KMT5A, AKT1, MCM10, PRPH, CTSZ, ACAT2, SFRP4, GAB2, NDNF, TWIST1, RXRA, ARHGAP19
